CRCGN014_HEPG2_24H:D12
Homo sapiens, Harmonizome dataset Carcinogenome Chemical Perturbation Carcinogenicity Signatures

dimethyl terephthalate 40.4 um perturbation at 24 h in HEPG2 (Carcinogenome)

Set type: small molecule perturbation
Association: gene-small molecule perturbation associations by differential expression of gene following small molecule perturbation
Measurement: gene expression by L1000 assay

Increased expression (29):
- P4HTM (prolyl 4-hydroxylase, transmembrane)
- MAP7 (microtubule associated protein 7)
- TIAM1 (TIAM Rac1 associated GEF 1)
- RPP38 (ribonuclease P/MRP subunit p38)
- ABCC5 (ATP binding cassette subfamily C member 5)
- SYNE2 (spectrin repeat containing nuclear envelope protein 2)
- MINDY1 (MINDY lysine 48 deubiquitinase 1)
- DYNLT3 (dynein light chain Tctex-type 3)
- C2CD2 (C2 calcium dependent domain containing 2)
- E2F2 (E2F transcription factor 2)
- CBR3 (carbonyl reductase 3)
- GPER1 (G protein-coupled estrogen receptor 1)
- DNM1 (dynamin 1)
- ATP11B (ATPase phospholipid transporting 11B (putative))
- MKNK1 (MAPK interacting serine/threonine kinase 1)
- STIMATE (STIM activating enhancer)
- ADRB2 (adrenoceptor beta 2)
- RGS2 (regulator of G protein signaling 2)
- CXCR4 (C-X-C motif chemokine receptor 4)
- SMIM40 (small integral membrane protein 40)
- NOSIP (nitric oxide synthase interacting protein)
- CARMIL1 (capping protein regulator and myosin 1 linker 1)
- PRR15L (proline rich 15 like)
- AMDHD2 (amidohydrolase domain containing 2)
- TSPAN6 (tetraspanin 6)
- SKIC8 (SKI8 subunit of superkiller complex)
- IGSF1 (immunoglobulin superfamily member 1)
- RALGDS (ral guanine nucleotide dissociation stimulator)
- IKZF1 (IKAROS family zinc finger 1)

Decreased expression (46):
CD320, IARS2, PCNA, TM9SF3, DERA, FABP5, AKR7A2, HMGCS1, TLR4, ZDHHC6, TMC5, MRPS2, ACLY, AKR7A3, DNAJA3, DSG2, GNAS, CCNB2, DDX3Y, SLC7A10, SNX11, ATAD3A, GFER, EGF, POLR2I,
MYL7, PSENEN, TFAP4, REEP5, RIN1, TMEM147, RNF167, KDM3A, TM9SF2, HDAC7, HAUS5, HACD3, PPOX, EGLN2, ENTPD5, MYOG, CPLX3, FXR2, RNPEPL1, NDUFA7, CYP11B2
